AD-55-EA62_1uM
Homo sapiens, Harmonizome dataset NIBR DRUG-seq U2OS MoA Box Gene Expression Profiles

Dose=1uM, D-AP4 (Novartis, 1550579)

Link: https://pubchem.ncbi.nlm.nih.gov/compound/1550579
Set type: drug perturbation
Association: gene-drug perturbation associations by differential expression of gene following drug perturbation
Measurement: gene expression by RNA-seq

Increased expression (14):
CST3, COX6B1, UQCR10, MZT2B, RPS15, NDUFB7, MYL12B, RPLP1, CISD3, NDUFA9, ROMO1, RPLP2, GAPDH, RPL28

Decreased expression (9):
DDB2, YEATS2, RPL11, MCM3, ARID1A, GNAS, PMEPA1, FAM222B, EEF1A1
